Gene list: PTEN KD human GSE7562 sample 1367
Species: Homo sapiens
Database: Enrichr library Gene Perturbations from GEO
Study: GSE7562
Set type: genes differentially expressed after knockdown, knockout, mutation or overexpression of the named gene
Resource: http://www.ncbi.nlm.nih.gov/geo/

Up-regulated or higher (313):
AATF, ACTG1, ACTN1, ADM, AKR1B1, AKR1C2, AKR1C3, ALDH1A3, AMIGO2, ANXA1, ANXA2, ANXA2P2, ANXA3, ANXA5, ANXA8, AP3S1, APOBEC3B, ARMCX6, ARPC2, ARPC3, ATP1B3, ATP6V0D1, ATP6V1C1, B2M, BEX3,
BST2, BZW1, C19orf33, C1QBP, CA2, CAV1, CAV2, CBX1, CCL20, CCT6A, CD47, CDH1, CDH3, CDK4, CETN2, CFAP20, CHCHD2, CHI3L2, CIAO2B, CKS2, CLDN1, CMSS1, CNBP, COPS3, COPS5,
CORO1C, COTL1, COXFA4L3, CPNE1, CSTB, CTNNAL1, CTSH, CXCL1, CXCL5, CXCL8, DARS1, DDIT4, DDX47, DEFB4A, DHX15, DKC1, DKK1, DNAJA1, DSG2, DTX3L, EBNA1BP2, ECHDC1, EFR3A, EGFR, EIF2A,
EIF2S2, EIF3E, EIF3G, EIF4A1, EIF5A, EMG1, EPS8, ERH, ERRFI1, ESRP1, F3, FABP5, FADD, FGB, FGFBP1, FGG, FHL2, FTH1, FTH1P5, FTL, FXYD5, GABARAP, GABARAPL2, GBP3, GCSHP5,
GHITM, GNG10, GNS, GPRC5A, GPX1, GSTO1, GSTP1, GTF3C6, HACD2, HDAC1, HIF1A, HLA-A, HLA-B, HLA-C, HLA-G, HNRNPK, HPRT1, HSBP1, HSP90AB1, HSPA5, ID1, IFI16, IFI27, IFIT1, IFIT3,
IFITM1, IFITM3, IGFBP3, IGFBP6, ISG15, ITGA6, ITGAE, ITGB1, ITM2B, JPT1, KARS1, KLF10, KPNB1, KRT13, KRT15, KRT17, KRT5, KRT6A, LAMB3, LANCL2, LAPTM4B, LASP1, LCN2, LDHB, LGALS3,
LOC100505584, LOC654342, LSM7, LY6D, LY96, LYSMD2, MAGEA4, MALL, MAPRE1, MCM2, MCM3, MEA1, MELK, MET, MIR4435-2HG, MIX23, MRFAP1, MRPL14, MRPL3, MRPS10, MRPS17, MRPS23, MSN, MT1E, MT1H,
MT1HL1, MT1X, MT2A, MYO1B, NAA50, NAE1, NAMPT, NETO2, NFKBIZ, NIPSNAP2, NMI, NMU, NNMT, NONO, NOP10, NPC2, NPTN, NXN, OCIAD2, OS9, PABPC3, PCNA, PDCD10, PDLIM1, PDZK1IP1,
PFKFB3, PFN1, PFN2, PGAM1, PGK1, PHB1, PI3, PIP4K2C, PIR, PKM, PLAU, PLOD2, PLS1, PLS3, PLSCR1, PMCH, POLE3, POP5, PRSS3, PSMA6, PSMB3, PSMB6, PSMC6, PSMD10, PSME2,
PTDSS1, PTGS2, PTMAP5, PYGL, RAB34, RAC2, RAN, RAP1B, RCN1, RNASEK, RPL23, RPL24, RPL26, RPL27, RPL36AL, RPL7L1, RPLP0P6, RPN1, RRS1, RTN4, RUVBL1, S100A10, S100A11, S100A2, S100A7,
SDC4, SDCBP, SEC61G, SERPINB3, SERPINB4, SETP4, SFN, SGK1, SKP1, SLBP, SLC38A2, SLC7A5, SLIRP, SMIM15, SNHG6, SNRPF, SPRR1B, SQOR, SRSF2, SRSF9, SSR4, STEAP1, TAX1BP3, TBCA, TBK1,
TCEAL4, TCEAL9, TCN1, TGFBI, THOC3, TIMMDC1, TIMP1, TMEM14A, TMSB4X, TMX1, TNFRSF12A, TNFRSF21, TOMM5, TOMM6, TPI1, TSPAN1, TSPAN6, TSPAN8, TUBA4A, TUBB3, TUBB4B, TUBB6, TXN, UBE2E3, UBE2L6,
UCA1, UGT1A10, UGT1A4, UHRF1, UQCRB, UQCRQ, VBP1, VOPP1, XAGE1B, YWHAE, YWHAZ, ZFAND1, ZNG1A

Down-regulated or lower (287):
RPL15 POLR2J RHOB INHBB SND1 MRPL32 RNF114 PGRMC1 TMEM14C ERBB2 UCP2 NDUFS5 RPS16 EFHD1 POLD2 RPL14 KRT8 AURKA SBDS DECR1 MRPS21 NDUFC1 CKMT1A HSPB1 ATP6AP1
MCUB PRDX1 DHRS2 PTTG1IP TMEM14B TDP2 ATP6V1F ROMO1 ATP5F1C UBC RNPEP UQCRH UFC1 ATP5PD S100A8 IDH3B NPM1 LACTB2 SUSD2 AGR2 VAMP8 ATP5PF TALDO1 NHP2 RPL19
TP53INP2 CD99 MRPL13 RPS18 SGCE PP14571 COXFA4 MRPS16 ACAA1 TM9SF2 CTAG1A HADH NDUFB10 DAP3 IRX3 NUPR1 FAR2 LGALS3BP RPS2 RPL22 MT-ATP6 GGCT RPS14P3 TMBIM4 RPL41
H1-0 NDUFA3 RTRAF CPNE3 VTCN1 EIF3CL MAGEA3 ATAD2 ALDH2 RPS17 ATOX1 STARD10 MALAT1 CDK12 PIGP GSTM3 NBN MED1 MRPS28 RPS24 RPS3A MT-ND4 EIF4A3 S100A16 CRABP2
RPN2 GDPD3 XBP1 PRXL2B GPNMB TXNDC5 RPL4 ADK RPL23A GRB7 RPL13A ZNF217 SDHA RPL12 SNHG8 NQO1 FIS1 RPL3 GPD1L TFRC DSTN HK1 NDUFS2 GSDMB P4HB
SELENBP1 RPS11 MAL2 NACA MRPL53 NDUFA13 ATP5MG RPSA TRIB3 MRPS24 CXXC5 TAGLN2 CRIP2 MT-CO1 TARP H3P6 SLC25A6 MLPH NAXE PPA1 RPL10A UBA52 QARS GNAS SYNGR2
HILPDA COX6C PBX1 MYO5C GPI MSL1 CLU PPIA RAB5C PON2 EFNA1 RPL13AP6 SLX1B MT-ND2 SLC5A6 TPD52 PSAP SERHL2 RPL21 RPS27 IFI30 ANXA6 NHERF1 TOB1 RPS21
TSTD1 CALU KRT18 TMEM126A DBI MED24 NDUFB9 H2BC12 GLUL PMPCB EIF3K GAPDH GDI2 CREB3L4 ID3 SNRPD2 S100P ETFA C12orf57 SACK1D H19 IGFL1 RPL30 LTAP1 UBL3
GRHL1 IDH2 JTB C17orf58 NOP53 HEBP2 S100A14 TSPAN13 TFAP2C MDH2 DERL1 CISD1 OTUD6B-AS1 SEM1 CHCHD1 MT-CO2 RPS19 NT5C3B NBPF10 DCXR CEP15 SDHAP1 VDAC2 COX6B1 CERS2
PPT1 GUSB MRPS7 HSD17B10 EMP2 MIEN1 RPL32 NBPF15 TRPS1 NBPF9 RPS13 MAGEA6 EIF4B STRA13 CRELD2 NBPF14 MLH1 MB RAD21 MGST1 CLIC3 RPL34 CANT1 KRT7 EIF3H
SERHL TOMM7 H2AZ2 CUTA GLB1 UQCRC1 CD24 KRT19 FXYD3 SSR2 NDUFAB1 ZWINT S100A4 MEST AP2M1 TXNL4A REEP5 ASS1 SPCS2P4 LANCL1 PSMD3 MYD88 IARS2 ALG8 ANXA7
PMEPA1 ARPC1B CASC3 MIMS2 PCBD1 BZW2 DYNLRB1 HNRNPA1P10 NDUFS6 POLR2L IER2 DCAF6
